Organism: Homo sapiens
Source: Harmonizome dataset LINCS L1000 CMAP Chemical Perturbation Consensus Signatures
Set type: small molecule perturbation
Association: gene-small molecule associations by differential expression of gene following small molecule perturbation
Measurement: gene expression by L1000 assay

Increased expression (346):
FXYD7, GFOD1, MAPK8IP2, ACTN3, BAIAP2, SLC4A3, FZD9, ANGPT4, H1-3, MAP3K10, LTB4R, ZC3H3, ALDH4A1, ERVMER34-1, FOXRED2, TRIM15, EDC3, SHH, COL9A3, POU3F3, PITX3, LRRC3, NOVA2, ST8SIA2, ACTN2,
MAPK11, LMF2, CPNE6, PRSS50, OSBPL2, LRRC20, GPC1, PPP1R2C, RBFOX1, ACOT7, SOX14, TNNC2, NOL3, ABCD1, ROGDI, IL17B, LBX1, OTUD7B, TUBA4A, OPRD1, NCS1, GFRA2, RAB11B, SRY, PKMYT1,
E2F1, TES, COL4A2, WDR62, TREX2, CDKN1C, NEUROG2, AP2S1, TEF, TOM1L2, F12, FKBP1A, EEF1A2, SUPT6H, GPC3, ADGRB2, ACOT8, JPT1, TNIP1, NTRK1, PSMF1, LY6G6C, GNMT, CACNG4, ADAMTS13,
CRYBA4, FABP1, MRPL41, SLC26A1, ATP13A2, AGXT, ARR3, GSC2, PMEPA1, PCDHGC3, ACHE, FDPS, TIMP2, POU6F2, NACAD, LMTK1, MUC3A, GTF2A1, TECR, HAND2, KCNN1, CACNG1, CTSD, TTLL12, HTR1A,
ADAM11, GPC5, GAS2, GLB1, PAPOLB, ICAM5, POU4F3, FGFR4, MYH7, LRTM1, ADAMTSL2, FRMPD1, CELSR3, TNFRSF4, CDC42EP1, H1-1, PCDH1, BORCS8, BRSK2, SLC1A5, FBXO24, KCNQ2, PRR15L, ETNK2, CEBPA,
ZNF79, PRKCE, SYT5, CDON, TM4SF5, FOXD3, INSL6, SYNGR4, R3HDM4, MLNR, H2BC17, REEP1, MVK, CBX4, GRK2, MLLT1, ASIP, KHK, FOXD2, ATP1A3, POLR3G, CPTP, PTDSS1, GJA5, PRSS3,
TOLLIP, ALOX12B, HPCAL1, CHRND, TLX3, CHPF, KPTN, SNCB, SOX18, ANKRD2, SS18L1, PRKACA, PRPF6, ABHD8, RPS6KB2, PRKAR1B, CCAR2, PRDM8, HIC1, HCK, GRIN2D, CAV3, PRLH, ATP6V0C, XRCC6,
PLPPR2, FGF6, PLA2G2F, SULT4A1, SEC14L4, HS6ST1, NR0B2, MYL11, GNRH2, NPBWR2, MLN, HK3, OXCT2, CBARP, G6PC3, SH3GL3, TRIM46, SARDH, GNAI2, ABCG5, SERPIND1, NUCB1, MAPK3, PPY2P, SNRPB,
CPA4, DUSP9, PROC, HOXB13, ANGPTL8, RPS9, KCNK13, GET3, DGAT1, PPP2R5B, EXO1, CDHR5, WNT1, EFNA2, ITPK1, ALOXE3, ARFRP1, ZGPAT, TAB1, TMEM160, PLEC, PTMS, TFAP2A, TRIM36, OGFR,
SLC25A3, LZTS1, GRIK3, SHANK1, SKA1, SCARB1, TRIM3, CAMK4, DDX25, NCAPH2, EPPK1, MYBPC2, ROBO4, SIRT2, PPFIA3, IRF2BP1, NDOR1, GP9, F2RL1, FKBP8, BOP1, ETS1, DAGLA, NAPA, CUX2,
NBEAL2, EMX1, MCAT, CLTCL1, AHCY, SAMD4B, SMTN, AHDC1, ASGR2, ALLC, UFM1, GUK1, PLEKHH3, COASY, CACNA1E, WNT10B, GBX2, EFNB1, COL2A1, COL9A1, FOXB1, LRP1B, STRN4, CLTB, ELOVL4,
MTERF3, TNNI2, POLD1, SRPK3, EMILIN1, GMPPA, CLDN11, DDN, KLK15, APLP1, H1-5, KCNJ4, ATF4, CAPN5, OXT, CRYGC, DPYSL2, HOXD3, OCRL, FXYD1, TACO1, ARHGAP28, ST6GALNAC4, GSTM2, SNTG2,
ASPHD1, PPDPF, PDE11A, TMEM59L, CHRNA4, MMP17, TTC1, APOBEC2, TH, PLD3, ERI3, CAMK1G, RCVRN, CEND1, SLC12A5, GALR3, GCAT, BTNL8, MAPK8IP1, INTS7, MAP3K3, MAP1S, EFCC1, STOML1, TEX13A,
OR10C1, ADAM2, CD300C, GHSR, RGS14, SPI1, CNOT3, PPY, SOX15, PODXL2, CACNB1, GAS7, GRM2, OMP, PLXNB3, MRTFA, HTR7, SCRT1, SOX21, NCDN, VAV2

Decreased expression (201):
ERMAP RAB27A EPOR SUGP2 CEP350 SCAF8 ZNF274 PTEN GATAD1 SETD6 NME5 SMC3 RBM6 DGLUCY ACVR2B MEFV ATG14 ANKRD6 CCR2 DNAI7 RPS3 SATB1 MCF2L MLLT10 PAX8
LXN PPFIBP2 NIPSNAP2 RAB38 DCTN6 MCM9 LPAR6 ZBTB1 CCNO RPAP3 DYNC1LI2 GCLC TMEM231 ASXL2 TRIM13 CNOT7 CLIP1 TMEM248 NAA15 TESMIN SLC24A1 PHC1 CPOX SERPINB3 HOXB2
CAPN7 ATAD2B DNAH7 SEC31B GCLM ADAM28 CDC14B WEE1 SLAMF8 SCD5 MED17 UPF3A RRH GSTCD TNFAIP8 ZNF75D UIMC1 TRMT1L DMD TGIF1 DENND4A PYROXD1 CD38 STAT5A UFL1
KRAS PEX7 FUZ PIR MAPK9 MAP3K8 ARGLU1 SCARA3 AUH USP24 GPR183 POU6F1 KYNU DCUN1D1 RRAGB ING3 IQCK THAP1 NMD3 ZNF639 TSPOAP1 ZNF12 EGLN1 ARL2BP TTC28
ZNF43 CDK8 SENP6 NEIL1 CYTIP CUL4A CFAP74 IL15RA MAGEH1 AMT ORAI3 NAE1 CD53 PRDM10 MITF THAP12 PEX12 VPS13C TFCP2 PTER POMZP3 METTL18 INTS9 IKBKE BHLHE41
NEK4 IL33 METTL3 NNT GALNT7 KCNJ16 LRRC40 KMT5B TP63 TMEM135 COL15A1 KLHL3 LMBRD1 U2SURP ZMYND11 S100PBP ANKMY1 KAT7 TAF5L CXCL2 SERPINB4 PAXIP1 ZMYND10 PDSS2 NUCKS1
F13A1 GOLGA8A LMF1 ZNF148 DNMT1 NUDT13 LRRC23 PHF8 MSRB2 SH3BGRL ATXN7 PRCP FCAR NF1 TCERG1 LRP2BP IL7 TRAF3IP2 FARP1 ZNF135 RTP4 HOXB5 WSB1 TLR1 TAS2R14
ACVR2B-AS1 DENND1B DLG1 DOCK9 PEX1 TP53BP2 PLXDC1 SLC9A8 LRRK1 WDFY3 MSL2 TRIM66 FCHSD2 METTL25B SLC39A6 PLPP3 RPS16 RBM19 MED23 ENTPD1 KIT HMGN3 KATNBL1 MFHAS1 RUFY3
CRTAC1

Set: BRD-K15930345
